Asthma Tracheal-bronchial GSE61141
Homo sapiens, Enrichr library RNA-Seq Disease Gene and Drug Signatures from GEO

Study: GSE61141
Set type: genes differentially expressed between conditions of a GEO RNA-seq study
Resource: http://www.ncbi.nlm.nih.gov/geo/

Up-regulated or higher (498):
ABLIM1, ABR, AC004057, ACO2, ACSL3, ACTB, ACTN1, ACTN4, ADGRG1, AFF1, AGRN, AHNAK, AHNAK2, AKAP12, AKR1C2, AKT2, AL513122, ALDH3B2, AMOTL2, ANKLE2, ANKRD11, ANKRD52, ANTXR1, ANXA2, AP3D1,
APBB2, APLP2, APP, AQP3, ARHGAP35, ARHGDIA, ARHGDIB, ARID1A, ARID1B, ASXL2, ATF4, ATN1, ATP13A2, ATP5F1A, ATP6V0C, ATXN2L, AUTS2, AXL, B2M, B4GALT1, BAG3, BAG6, BCL9L, BLTP2, BPIFA1,
BPIFB1, BRD2, BRD4, BSG, C3, CALD1, CALR, CALU, CAP1, CAPN1, CAVIN1, CCDC92, CCND1, CCPG1, CD276, CD44, CD55, CD74, CDC42BPA, CDCP1, CDH1, CDH3, CDK6, CEACAM5, CEACAM6,
CEP170B, CFL1, CIMIP1, CIZ1, CNN2, COL12A1, COL17A1, COPA, CP, CPD, CREB3L1, CREB3L2, CREBBP, CSDE1, CTNNB1, CTSA, CTSB, CTSD, CX3CL1, CXCL1, CXCL17, CXCL8, CYB5R3, CYP2S1, DAB2IP,
DAG1, DCBLD2, DCTN1, DDR1, DENND11, DHCR24, DHCR7, DIAPH1, DMTN, DTX2, DUSP4, DUSP6, DYNC1H1, ECE1, EEF1G, EEF2, EFNB2, EGFR, EID1, EIF3A, EIF4G1, EIF4G2, EIF5A, ELOB, EMC10,
EP300, EPHB2, EPHX1, ERGIC1, ERN2, FADS2, FAM120A, FASN, FAT1, FBRS, FER1L6, FERMT1, FLNA, FLNB, FLRT2, FN1, FOSL1, FOXA1, FOXN3, FOXP4, FTH1, FURIN, FUT2, G3BP1, GALNT6,
GARS1, GATAD2A, GLB1, GNAI2, GORASP2, GPC1, GPX4, GRN, GTPBP2, H1-4, H2BC4, HCFC1, HDGF, HIF1A, HIPK1, HIPK2, HIVEP1, HLA-C, HLA-DQB1, HMGA1, HSPA1A, HSPA8, HUWE1, HYOU1, ICAM1,
IER3, IFI6, IFITM2, IFITM3, IFNGR1, IL1R1, IL6ST, ILF2, ILF3, INAVA, INSR, INTS1, IQGAP1, IRAK3, ITGA2, ITGA3, ITGA5, ITGA6, ITGB1, ITGB4, ITPR3, JAG1, JUNB, JUP, KCNE1,
KDM5C, KIAA0930, KIF13B, KIF1C, KLK10, KLK11, KMT2D, KRT14, KRT17, KRT18, KRT19, KRT5, KRT6A, KRT7, LAMA3, LAMB2, LAMB3, LAMC2, LARP1, LCN2, LDLR, LGALS3BP, LGALS9, LRIG1, LRP10,
LRRC8A, LRRN1, LTBR, LTF, LY6E, MACF1, MAP1A, MAP1B, MAP4, MAP4K4, MARCKSL1, MARF1, MARK2, MBNL1, MDH2, MDK, MED15, MET, MFGE8, MGAT5, MICALL1, MIDEAS, MIDN, MIF, MISP,
MKI67, MLXIP, MMP10, MMP14, MMP9, MPZL1, MRPL49, MSN, MTND2P28, MTRNR2L10, MTRNR2L11, MTRNR2L12, MUC1, MUC16, MUC4, MUC5AC, MUC5B, MVP, MYADM, MYC, MYH14, MYH9, MYO10, MYO1D, NACC1,
NCOA6, NCOR2, NDST1, NEDD4L, NEK6, NFE2L1, NFIC, NHERF1, NHSL3, NOLC1, NONO, NOTCH3, NPIPB5, NRG1, NUCB1, NUP214, NUPR1, NXN, OGDH, OSMR, OTUB1, P4HB, PACS1, PARM1, PAX9,
PCBP1, PCDH1, PCDHGB7, PCDHGC3, PDLIM7, PEA15, PEDS1, PFN1, PGD, PHACTR2, PHLDA1, PI3, PIEZO1, PIGR, PIGT, PIK3R2, PITPNM1, PITRM1, PKM, PKP1, PLBD2, PLEC, PLEKHS1, PLP2, PLXNA1,
PMEPA1, PNKD, PODXL, PRDX2, PRKCSH, PRMT1, PROM1, PRRC2A, PRRC2B, PRRC2C, PRSS23, PSMD8, PTGFRN, PTMA, PTMS, PTP4A1, PTPN18, PTPN23, PTPRK, PXN, PYGB, QSOX1, RAB1B, RAB2A, RAB8A,
RAC2, RAD23A, RAPH1, RBM47, RDH10, RERE, RNASEK, RNF145, RNF152, RNF187, RNF19B, RP11-2C24, RP5-1187M17, RPL11, RPL18, RPL18AP3, RPL27A, RPL28, RPLP0, RPLP1, RPN2, RPS2, RPS28, RPS4X, RPS9,
RTN4, RUNX1, RUNX3, S100A11, S100A16, SACK1G, SACK1H, SAMD4B, SCD, SCGB3A1, SCYL1, SDC1, SEC16A, SEC24C, SEC61A1, SELENON, SEMA4B, SERINC2, SERPINB3, SERPINB4, SERPINE1, SF1, SF3B4, SFN, SH3BGRL3,
SH3PXD2A, SH3PXD2B, SHISAL1, SHROOM3, SIPA1L3, SLC31A1, SLC34A2, SLC38A1, SLC38A2, SLC44A4, SLC7A1, SLC7A5, SLPI, SMC1A, SNAI2, SON, SOX9, SP2, SPATS2L, SPINT1, SPOCK1, SQSTM1, SRCAP, SREBF1, SREBF2,
SRGAP1, SRPRA, SRRM1, SSR1, ST6GAL1, STAT3, STEAP3, STK24, STON2, STS, SULF2, SUMO3, SUPT6H, SUSD6, TADA3, TAGLN2, TANC2, TAPBP, TCF7L2, TGFBI, TGM2, TGOLN2, THRAP3, TIMP1, TLE5,
TLN1, TM9SF2, TM9SF4, TMSB10, TNC, TNFAIP3, TNRC18, TNRC6B, TNS4, TOX3, TPM4, TRAM1, TRIM2, TRIM8, TSPAN3, TUBA1B, TUBA1C, TUBA4A, TUBB, TUBB4B, TUBB6, TUBG1, TULP4, UBA1, UBAP2L,
UBB, UBR4, UNC5B, UPK1B, USP22, VAC14, VANGL1, VASP, VIM, WBP2, WDR1, WNK1, XRCC6, YBX1, YIPF3, YLPM1, YWHAH, ZBTB7C, ZC3H7B, ZCCHC14, ZFHX3, ZFP36L1, ZYX

Down-regulated or lower (498):
ATP1B1 PTPN13 TNFAIP2 GDE1 MT-ND2 GPI IGFBP5 TULP3 PALMD RBMX DNAAF1 CCNY RAB10 GAPDH NPEPPS ALDH1A1 SLFN5 AK7 RPL17 MTUS1 RBPMS POLR2J3 CYP2F1 CXCL6 UCP2
LENG8 MYOF ANXA11 C1orf116 RHOA UBA7 PERP TPT1 PSCA BBS1 PCM1 BAIAP2 SERTAD2 ABLIM3 ATP10B RAB11FIP1 AP2B1 NET1 HLA-DRB5 CLTC KPNB1 UBE2J1 XPNPEP3 CYP2B7P FGFBP1
ASTN2 RPS4Y1 DNAL1 ACTG1 IKZF2 RAB36 MYO6 SPRR3 PRR13 LDHA FAT2 CAPN2 RAB7A EMP1 GABRE VWA3A TRIP12 WASH5P HHLA2 MACC1 RPS27 FAM216B UBC CD68 C1orf87
GNAS SYTL2 CALM1 LRATD1 NSD3 ERMP1 MT-ND4L GPBP1L1 HK2 CALM2 C6orf132 MDM2 MATR3 NRSN1 SCNN1A PRSS22 ZNF106 TAB2 SYNE2 IL1RN TMBIM1 MT-CO3 IDS PPIL6 CETN2
CDHR3 F3 ABI1 DHRS3 ZMYM2 PLXNB1 AK4 MTRNR2L6 KRT16 WASF2 MT-ND1 RAC1P2 SERPINB2 KDM3A CLINT1 SRRM2 ABO APOL1 DDX3Y FDFT1 RPS20 BTF3 CLDN7 IGFBP3 MUC13
TNS1 PFN2 DUOX1 MCL1 GPNMB MT-ND6 FHAD1 CCDC17 BBOF1 MTRNR2L1 PTPRZ1 ARIH1 VMP1 SPAG17 CMAHP ASS1 ZNF354B TMEM184A CRIP1 S100A6 ERGIC3 EFHC1 RAC1 TM4SF1 HEBP2
DNAH3 NBEAL2 EIF4B ERBIN CD59 RCAN3 ERRFI1 CLDN1 TEKT1 FSTL1 ALDH3B1 KRT4 SUPT20H ANKRD36C SUN1 NRDC CHST6 MSMB SETX RAF1 PPP1R12B CTSH ALDH3A1 APOBEC4 TTLL3
MXD1 GPRC5A MUC20P1 TRIM16 ODAD1 TMED10 SERPINF1 DNAAF8 DAZAP2 ECT2L MYO5B ERICH3 PIAS1 PPL SAXO2 SORBS2 DZIP3 ADD3 ENKUR DUOX2 PABPC1 CNOT1 SPINK5 RP11-295K3 DHRS9
PARP14 TMSB4X PPP6R3 NUS1 ERO1A MT-ND5 SLC22A23 KATNIP VAMP8 SLC11A2 CDC42 DNAH6 SERPINA3 RPS6 ALMS1 ACADVL SH3D19 SF3B1 RPS16 TRAF4 ITM2B AHCTF1 ARMC3 NDRG2 GTF2IP4
HLA-B ANXA1 SLC2A1 CFAP43 THBS3 DDX5 MT-ATP6 GTF2I S100P CSNK1A1 CHP1 LPCAT4 RSPH1 ELL2 SAA2 DYNC2I1 KLF5 YWHAZ HYDIN SRSF11 RPL9P8 CSPP1 GABARAP FXYD3 MUC20
DNALI1 HLA-DRB1 MTCO1P12 YWHAE VWA7 CTBP2 RP11-467J12 SAMHD1 MT-CYB KIAA0232 USP9Y EXOC7 DDX39B MAPK6 PRDX1 CTNND1 POF1B SPATA18 ST14 EPB41L4B SLK PFKP EEF1A1 ANLN CLCA2
ELF3 CAST TMBIM6 GOLGA2P7 TCN1 CES2 FAM107B RND3 DNAH5 RPL7 CCDC69 IGFBP7 TMED2 CTSS PRDX5 ATP12A SCGB1A1 VWA5A RPS24 GALNT5 CHD3 SORT1 KRT23 CFB HSP90AA1
HACD4 ITGB8 B3GNT5 DDX42 LAMP2 UBXN10 EPS8 HNRNPC LRRK1 TMOD3 TPI1 CCDC40 RPL37 LAMA5 TFCP2L1 TXN ARHGAP32 ARRDC4 CD24 OAS2 PPP2R2A ALDH1A3 DLG1 DNAI4 MLEC
TMT1A RP11-777B9 SYNGAP1 CDC42EP3 BACE2 SPTBN1 SNTN TXNIP RPL5 PGK1 NR2F2 MTND1P23 DRC9 CFAP251 RPS23 DLEC1 CFLAR LRRC37A2 KTN1 RNF213 DNAJB1 GLUL EZR CLIP4 TJP3
EIF5 RAB11A MT-ATP8 GTF2IP1 MT-ND4 SCEL MPZL2 TTC9 NBPF26 PLOD2 VEZF1 TMEM254 MT-ND3 PLS3 ETS2 RABL2B IRF6 GDA LRRC23 CFAP276 TTLL5 OCLN PLLP IGF2BP2 AHCYL1
KRT15 PGAM1 LRRC4 CIMAP3 MAP3K13 AKT1 SERINC3 SPAG6 ADGRF1 TEKT2 CSTB GDF15 DNAH11 TSPAN1 RPL4 NDRG1 TAX1BP1 ALS2CL KRT8 LMO7 SECISBP2L MYL12B ATP2A2 NXF1 TACSTD2
DNAJA4 EGLN3 NWD1 LSP1 TGM1 CDHR4 S100A9 MTATP6P1 ZFAND5 HSP90B1 SOD2 SLC6A8 UFC1 ATXN3 NECTIN1 SPRR2D CFAP126 PDLIM1 TMEM123 PLCG2 ALPL PTPRA DNAH9 GSN DNAH12
DDX17 FOSL2 GBP3 WAC ABHD2 NUCB2 TMEM231 MAT2A CDS1 PCSK5 NFE2L2 TMPRSS4 ALPK3 S100A8 AP000769 GCLC UBE2D3 CFAP100 CLCA4 SPRR2A SPTAN1 RAB6A CLIP1 RAB5B PFKFB3
BASP1 AFDN CCDC146 MALL RP11-206L10 CFAP157 PTPRU PTBP3 PPP1CB ENO1 DYNLL1 ZDHHC5 MT-CO2 TBC1D8 TP53INP2 MAPK15 ALCAM CKB DTHD1 ACTR2 SAT1 UBE2H PICALM DNAH7 EPB41L4A
UBXN4 CHMP4B RIMBP3C MT-CO1 ADA2 SAA1 ABCC1 SATB1 LOC102723475 CLMN CC2D2A KRT13 RPL41 TMEM106B TPPP3 GOLM2 NYNRIN DNAI1 CCDC80 PLAC8 MSL1 EIF3CL PRKAR1A
